Organism: Homo sapiens
Source: Enrichr library Disease Perturbations from GEO
Set type: genes differentially expressed in disease samples or models against controls
Resource: http://www.ncbi.nlm.nih.gov/geo/

Up-regulated or higher (279):
ARHGAP25, TMC6, HBB, STK24, EIF4A1, STAB1, BSG, TMEM259, SPARC, GPSM3, HLA-DRB4, CHST15, SUMO2, OGFR, GZMA, CDK10, KLRC3, ITGA2B, SASH3, BCRP2, EEF1A1, IL7R, RPS3, TMBIM6, PHB2,
HLA-DQA1, UBA1, NRGN, MMP9, IER2, CD74, RPS8, PPP2R1A, TAP2, RAP1BL, RAN, TNFRSF1B, SRRM2, DAZAP2, SLC9A1, IL17RA, HDGF, PTPRCAP, WAS, STAT6, ATP5F1A, RNPEP, TPT1, TAF7, JADE2,
NFE2, DDX17, STARD7, RPS15, ARHGDIA, ARPC3, RPL19, RPS23, ANXA6, GNAI2, ELANE, GZMM, HLA-A, ARF3, CEBPD, HBE1, PCOLCE, JAK1, GRK6, SIN3B, ACTG1, CAPNS1, DRC4, SH3BP1, LYZ,
PTK2B, CD63, LMTK2, TNFRSF1A, JUNB, RXRA, ERGIC3, CLDN5, PBXIP1, HYOU1, ZFP36L1, DDX39B, BTBD2, RPS2, SFI1, BCL3, TPTEP1, SELENOW, MPRIP, B2M, DUSP2, MAL, FADS3, PDPK1, YWHAH,
FKBP1A, NHERF1, RAC1, GRINA, RPS20, AZU1, RPL41, RPS7, RPL15P22, ACTN4, SORL1, IL1B, RPS29, WNT6, TUFM, F13A1, ANXA2P3, PFN1, RPS27, GZMK, LILRB3, SCARB1, S1PR4, USF2, FRAT2,
ETS1, IKZF1, ZFP36L2, KIR3DL2, S100A10, AKT1, CFL1, WDR1, UCN, LIPA, VIM, SF3A2, ITGB7, RPS13, CAMP, CD3E, OGDH, HMGA1, ITM2B, TLN1, TGFB1, PF4, MAP2K1, HLA-DRB3, MINK1,
IL2RG, CCR1, STXBP2, IRF1, PECAM1, DEFA1B, MYCLP1, PTPN18, SRP14, UBE2I, FOS, SUN2, CD7, LTF, AGPAT1, FCMR, PTMA, EHD1, CCND3, MT3, SRSF9, DEFA3, CEACAM8, TROAP, USP9X,
HMOX1, LSP1, RPL36A, UCP2, SF3B4, SELL, RPL8, MYOM2, ARHGDIB, TMSB4X, TUBBP2, LOC100132688, LOC729978, RNF167, CXCR1, ACE, MBOAT7, IL2RB, CLTA, WIPF2, BTG2, RPL37A, GNB1, NBPF9, RPS28,
PNPLA2, AP2B1, ARRB2, MYD88, H2BC12, MCL1, H2AC8, MAD1L1, SEPTIN5, TRANK1, ALAS2, CD9, HSP90AB1, BTG1, RPL13, MT1B, RPL37, MAPK8IP1, CCL5, PABPC1, LTB, PLCD1, CLU, MYH9, RPL32,
LCN2, OAZ2, STOM, AHNAK, TRA, IFITM1, LMNB1, CTDNEP1, IFNGR2, SEPTIN2, KLHDC3, SPI1, NCF1, DUSP6, ZFP36, CAP1, PKN1, HBA1, CTDSP2, PKM, PRKCH, CDIPT, PIM1, DEFA4, TAF15,
PNP, GNAS, PLEC, PABPN1, MBD2, BANF1, YWHAZ, RPL11, YBX1, TRAJ17, RTN4, ITPKB, CACNA1G, PTPRC, CCR7, ZYX, SEPTIN9, M6PR, HLA-DRA, MAP3K11, TXNIP, GBF1, CD99, EEF1G, PRSS22,
H3P6, FLNA, IL32, CXCR4

Down-regulated or lower (321):
AATF, ACTB, AIP, AKR1A1, ALDH2, ALDOA, ANXA1, AOAH, AP1S2, AP2M1, AP2S1, APRT, ARF1, ARF4, ARFGAP2, ARHGAP4, ARHGEF18, ARHGEF6, ARL6IP1, ASAH1, ATF4, ATP5ME, ATP5PD, ATP6V1F, ATP8A1,
BCL2A1, BCLAF1, BLTP1, BST2, BUD31, C1D, CANX, CAPG, CAPZA1, CAPZA2, CARS1, CASP1, CBX3, CCDC69, CCT8, CD14, CD1D, CD302, CD37, CD55, CEBPB, CFP, CHKB, CHUK, CIB1,
CIRBP, CLEC2B, CLNS1A, CORO1A, COX5B, COX6A1, COX7A2, CPVL, CSF3R, CST3, CSTA, CTBP1, CTNNB1, CTSH, CXCL8, CYB5R3, CYBB, DDIT3, DDX5, DEAF1, DGKZ, DNAJB2, DNAJC25, DNM2, DPYSL2,
DUT, EEF1B2, EEF1D, EEF2, EID1, EIF3E, EIF4A2, ELOB, ENTPD4, ENTPD6, EVI2B, FASTK, FAU, FCER1G, FCGRT, FCN1, FGL2, FNDC3A, FOLR3, FTH1, FTH1P20, FTL, G0S2, GAPDH, GLUL,
GMFG, GNLY, GPX4, GSTM1, GSTP1, GUSBP11, GZMB, GZMH, H1-10, H2AC18, H2AZ1, HK3, HLA-DMB, HLA-DPA1, HLA-DQB1, HLA-F, HLA-J, HMGB2, HMGN1, HMGN2, HNRNPA2B1, HNRNPK, HNRNPL, HSBP1, HSP90AA1,
HSPA5, HSPA6, ICAM2, ICAM3, IER3, IFFO1, IFI30, IFI44, IFI44L, IFITM3, IFNGR1, IGHA2, IGHD, IGHG4, IGHM, IGHV4-31, IGKC, IGL, IL4R, IQGAP1, IRF7, IRF9, ISG15, ISG20, JCHAIN,
JUN, JUND, KDM5D, KLRB1, LAMTOR5, LAPTM5, LGALS1, LGALS2, LMAN2, LOC100130220, LOC100130308, LOC100133583, LOC100133662, LOC728844, LOC730004, LRCH4, LRRFIP1, LSM3, LST1, LTA4H, LY96, MAP1LC3B, MARCKS, MDH1, MGRN1,
MICB, MIR22HG, MNDA, MORC3, MRPS18B, MX1, MYCBP2, MYL6, NACA, NAMPT, NARS1, NDUFA1, NDUFA2, NDUFB1, NDUFB8, NDUFS5, NDUFS7, NDUFV1, NEDD8, NME2, NMI, NPC2, NUCB1, NUCLEOLIN, OTUD4,
PF4V1, PHKB, PI4KAP2, PIM2, PPIA, PPIB, PPP6R1, PRKY, PRMT1, PRPF40A, PSAP, PSMB10, PSMC6, PSMD6, PTPN12, PUF60, R3HDM2, RAB5C, RAD21, RAP1B, RAPGEF2, RASGRP1, RBM39, RNASE6, RNH1,
RPL10, RPL10A, RPL12, RPL17, RPL18, RPL18AP3, RPL21P39, RPL22, RPL23, RPL23AP74, RPL24, RPL29P11, RPL3, RPL35, RPL36AL, RPL38, RPL7, RPL9, RPLP0, RPN2, RPS11, RPS17, RPS19, RPS24, RPS25,
RPS3A, RPS5, RPS6, RPS9, RSRC2, S100A9, SACM1L, SAT1, SEPTIN7, SERINC1, SERP1, SERPINA1, SIK1, SIVA1, SLC25A36, SLC25A5, SLC2A3, SLC35A1, SLC7A7, SNORA21, SNRNP70, SNRPB2, SNRPD2, SNURF, SOD1,
SPAG7, SRP19, SRSF11, SRSF4, SRSF6, SSB, SSR2, SSR4, ST3GAL5, STK17B, SUB1, SUPT5H, SUZ12, TACC1, TAGLN2, TASOR, TBCA, TCIRG1, TCL1A, TGFBI, THEMIS2, TMED5, TMEM123, TMSB10, TPD52L2,
TRIM22, TSPO, TUBA1A, TXN, TYMP, TYROBP, UBC, UBE2G2, UQCRB, UQCRC2, UQCRQ, USP33, VAMP8, VNN2, WASHC4, WDR18, XPO1, YJU2B, YME1L1, ZBTB16, ZNHIT1

Gene set: PTSD - Post-traumatic stress disorder C0038436 human GSE860 sample 338
Study: GSE860
